# Rna-Binding Hur Oral Tissues GSE117095 1

Organism: Mus musculus
Source: Enrichr library RNAseq Automatic GEO Signatures Mouse
Set type: genes differentially expressed between conditions of a GEO RNA-seq study

Up-regulated or higher (250):
6430548M08Rik, AA986860, Aacs, Abracl, Ak2, Ankk1, Ankrd22, Anxa1, Aqp9, Arg1, Atp13a4, Atp2c2, B4galnt4, BC100530, Bicdl1, Bid, Blmh, Bmal2, Bpifa1, Bpifa5, Bspry, Btg3, Cadm4, Camkk2, Ccdc116,
Ccl3, Ccl4, Cd8b1, Cdsn, Ceacam19, Cers3, Cfap43, Cgref1, Chi3l1, Chit1, Ckap4, Cldn4, Clec4d, Cma2, Cnfn, Coxfa4l3, Cpeb2, Crabp2, Crb3, Crct1, Csta1, Csta2, Ctnnbip1, Ctse, Cwh43,
Cxcl5, Cyp51, Dazap1, Defb1, Defb3, Degs2, Dhrs1, Dnase1l3, Dusp14, Dusp5, E2f7, Efhd2, Egfl6, Elf3, Elf5, Endou, Epha2, Ephx3, Epn3, Etv4, Fchsd1, Fdps, Fen1, Gjb6, Gk,
Glrx, Gm11992, Gm13772, Gm14137, Gm16867, Gm1833, Gm3468, Gm5414, Gm6123, Gm6882, Gm7897, Gnat1, Grb7, Grhl1, Grhl3, Gsdma, Hip1r, Hmgcr, Homer3, Hopx, Icam5, Ifi202b, Ift20, Il1a, Il22ra1,
Il36a, Il36rn, Insig1, Klf3, Klk10, Klk12, Klk13, Klk14, Klk6, Klk9, Krt75, Krtap4-20, Lag3, Lce1a1, Lce1b, Lce1e, Lce1f, Lce1i, Lce3a, Lce3b, Lce3c, Lce3d, Ldlr, Lipg, Liph,
Lipn, Llgl2, Llph, Lrrc8e, Lss, Ltf, Lypd5, Mal2, Mall, Marchf3, Mcemp1, Mcpt1, Mcpt2, Mpzl3, Mrgpra2b, Msmo1, Mthfd1l, Mvd, Mxd1, Myo15b, Nat8l, Nccrp1, Nfe2l3, Ngef, Nppb,
Nucb2, Ocln, Ovol1, Pard6b, Pde12, Pdzd4, Pdzk1ip1, Per2, Pglyrp4, Phldb3, Plk3, Pmvk, Pof1b, Ppfia3, Prdm1, Prnd, Proser2, Prss27, Psd4, Psors1c2, Ptk6, Rab27b, Rab31, Rbm3, Reep4,
Rell2, Retnlg, Rhod, Rnf19b, Rnf208, Rnf224, Rnf39, Rps24-ps3, Rps6ka6, Rtraf-ps, S100a7a, Sdcbp2, Sdr9c7, Serpinb2, Serpinb3a, Serpinb3b, Shb, Shisa6, Shroom3, Slc15a1, Slc23a4, Slc25a24, Slc26a4, Slc28a3, Slc4a11,
Slc5a1, Slc5a8, Slc5a9, Slc6a14, Slfn10, Slfn9, Smagp, Smpd3, Snhg11, Sprr1a, Sprr1b, Sprr2b, Sprr2c-ps, Sprr2d, Sprr2e, Sprr2f, Sprr2g, Sprr2h, Sprr2i, Sprr2j-ps, Sprr2k, Srms, St14, Stfa3, Stx11,
Sult2b1, Tcf19, Teddm3, Tex101, Tgfa, Tgm1, Tjp2, Tlcd3a, Tmem125, Tmem40, Tmem50b, Tmprss11b, Tmprss11d, Tmprss11g, Tmprss4, Tpsab1, Trex2, Tubb3, Uchl3, Upp1, Vsig10l, Wfdc12, Yrdc, Zfp512b, Zfp750

Down-regulated or lower (248):
Lgi4, Fmo5, Sphkap, Asb18, Rbfox1, Armcx4, Prss23, Mettl21e, Chpt1, Prkab2, Lifr, Actc1, Tfb1m, Vps13c, Pde4a, Fat4, 9330159F19Rik, Myrfl, Nr1h3, Zeb1, Penk, Galnt16, Sorl1, Ric8b, Gpx3,
Cdh5, Tmcc2, Smarca1, Map1a, Bche, Gask1b, Klhl38, Susd5, Ppp1r3a, Kcnma1, Enpp2, Kcnb1, Klhl24, Sptb, Asb15, S100b, Satb1, Dnajc28, Rab40b, Slc40a1, Dnaja4, Katnal2, Pgm5, Klhdc1, Mpdz,
Scn4a, Chrna10, Cryba4, Itm2a, Aox1, D2hgdh, Gm28661, Rmdn1, Actr3b, Dusp29, Rmnd1, Suox, Cyb5d2, Hfe, Ano5, Zbtb38, Mchr1, Ksr1, Cblb, Irag1, Cdc14a, Ttc28, Mmut, Ky, Lrtm1,
Oxsm, Angptl7, Tmem8b, Phkb, Gprasp1, Nat1, Tmem254, Slc15a2, Gm4861, Epm2a, Rarres2, Synm, Dusp23, Lrp2bp, Osgepl1, Abcb7, Pkia, Rbl2, Stk38, Gpc4, Celf2, Klhl33, Plac9, H2bc6, Tal2,
Trp53inp2, Abcg2, Tmtc1, Enpp4, H1f4, Gucy1a1, Txlnb, mt-Nd4, Abcc9, Ppm1l, Fgfrl1, Slc60a1, Sfrp4, Sorbs2, Dmd, Zyg11a, Zbtb20, Mycbpap, Reep1, Phkg1, E2f6, Fhod3, Rps6ka2, Slc9a6, Cd55,
Ppp2r3a, Cep85l, mt-Nd2, Ifi44, Casd1, Sh3bgr, Serpinf1, Ulk2, Brd8dc, Stradb, Scrn3, Prkn, Ttn, Usp18, Igfbp5, Pdpr, Asb4, Tbx15, Pwwp3b, Akap6, Hbb-bs, Pygo1, Exoc6, Mfap4, Gm44248,
Tlcd5, Serpine2, Kank2, Pcolce, Smtnl2, Shisa2, Asrgl1, Agl, Wfikkn2, mt-Nd4l, Trpc4, Nipal3, Zfp703, Pcdh12, Cd248, Map3k20, Alpk2, Cavin2, Fgd3, Foxo4, Tlcd3b, Gbe1, Plxna4, Rmdn2, Phka1,
Aifm1, Rfk, Scn7a, Sgcd, Ccng1, Tln2, Deptor, Trim35, Pm20d2, Nt5c1a, Xirp2, Arhgap20, Plcd4, Eya4, Kcnj2, Rcan2, Capn6, Nadk2, Klhl40, Hjv, Abcd2, Ogn, Zim1, Klhl8, Adcy9,
Zfp449, Trpc3, Fgf13, mt-Atp6, Maob, Ptprq, Cadm3, Pde7b, Msrb2, Ank2, Cyp1a1, Zfp667, Erbb4, Mospd1, Fbxo32, Castor2, Ddo, Ndn, RP23-218K15.5, Lonrf2, Abca8a, Oxct1, Cacna2d1, Ptprm, Prkg1,
Parm1, Popdc2, Six4, Tmem252, Klhl31, Dtna, Rsad2, Nrep, Nrp1, Nqo2, Depp1, Nexn, Grm1, Ap1s2, mt-Nd5, Rgs4, Sacs, Selenop, Cecr2, C2cd2, Ccdc80, BC068281, Iqsec1

Study: GSE117095
